# MGS215 C2c12 myotube p68p72 knockdown v control GSE5305

Organism: Homo sapiens
Source: Enrichr library SysMyo Muscle Gene Sets
Set type: genes differentially expressed in disease samples or models against controls
Resource: http://sys-myo.rhcloud.com/

Up-regulated or higher (300):
SKP2, RACGAP1, CDCA5, SPC25, SH3BGRL, NPTX1, FLNB, S100A10, DLG5, TES, MGST1, CXCL12, MACROH2A1, EPHB6, CKAP2, PRRX2, ANTXR1, RAB8B, GSN, POLA1, CCNB1, NOTCH3, CYP1B1, CCNB2, CAV1,
PNP, CCN3, IRS1, CYB5A, FIGNL1, BMP4, ACTG2, IKBIP, TTK, OLFM1, PFKL, UGDH, MARCKSL1, EPHX1, CENPA, CLIC1, HMGCS1, PBK, PMVK, ID3, IGFBP7, INCENP, PRKRA, CBLN1, MCUB,
SH3BGRL3, CDC6, FADS1, SHCBP1, PDGFC, MAGEE1, HEY1, LIG1, PRR13, RDH5, SEPTIN9, THBD, FADS2, GNAI2, ANLN, FBLN1, PLK1, ANXA5, MAD2L1, COL6A1, PPM1M, EMP1, ANXA2, HMGN3, MIS18A,
FKBP7, NUSAP1, PIMREG, TLE1, DMRT2, NDRG4, NBEA, CDT1, ANXA6, CAVIN3, F2R, EFEMP2, ME1, LY6S, 2700094K13RIK, PTN, SQLE, KCTD17, DTL, PHLDA1, CHST7, CDC20, DNMT1, AAAS, LSS,
IDH1, COL5A2, EMP3, PCOLCE, COL4A1, ANKRD44, BUB1B, HES1, S100A6, CCNA2, CKS1B, FBLN7, MXD3, KIF22, NCAPH, PNKD, ACLY, MMP2, STC1, SLC43A3, RRM1, MCM4, IQGAP3, HK1, CRTAP,
PTTG1, CMTM3, RAB13, KAZALD1, CSRP2, SULF2, FAM117A, LMNB1, B3GALNT1, NHSL1, TPM1, COL18A1, ELOVL5, FMOD, HPCAL1, PRC1, DPYSL3, CCNF, GMNN, MVD, CASP8, PACS2, CST3, FARP1, EGR1,
RNASE4, CBR2, PIP4K2A, IFITM2, PARM1, TOP2A, RNF145, PAX7, CKAP4, MATN2, SPECC1, PAFAH1B3, PYGB, ARMCX2, SCARA3, KIF20A, LGALS9, IGFBP3, IGFBP2, STARD4, COL6A2, CYP51A1, ECT2, MSMO1, TST,
EZH2, PARP12, MARCKS, MAST3, POLE, TAGLN2, CDK1, TMED3, PRAF2, ACAT2, FASN, MELK, ABHD8, DDAH2, CDC25B, RHOD, OLFML2B, ASF1B, WDR6, MSH6, VIM, TENM3, CENPM, FSCN1, COL3A1,
NSDHL, DHCR24, PTMS, SRPX2, TACC3, PLS3, TRAM1, MEST, TUBB, TRIM59, PFN1, TCF19, COL4A2, SRRT, TOPBP1, VASH2, LSM2, ECM1, UHRF1, SMC2, RFWD3, VOPP1, PRELP, GALE, H2-K1,
ADGRG1, STMN2, SCD, SC5D, NFIB, UPF3B, NID2, IFI30, TKT, CREB3L1, ID2, OLFML3, STIL, CAR9, PRDX4, MCM5, CRLF1, TM7SF2, FAM110A, BUB1, UEVLD, CDC42EP5, DBF4, S100A4, TPX2,
CAVIN2, AOC3, DDIT4L, FDFT1, CD34, BASP1, PLSCR1, VCAN, SFRP2, ANXA1, COL1A2, TMEFF2, NCAPD2, ANPEP, CDCA3, NRM, FAH, ANXA4, FNDC1, AURKB, SERPINE2, CDHR1, SLBP, AACS, ABRACL,
NME7, AURKA, ARL6IP1, MYL12B, CCND1, 2610528A11RIK, COL5A3, PDGFRB, TAPBP, MAPK8IP1, RCN3, HACD4, CRIP1, TM4SF1, BIRC5, SORD, ACKR3, VEGFD, GSTM1, 0610007P14RIK, TK1, CHAF1B, GJA1, ISLR, ELOVL6

Study: GSE5305
